Gene set: BRD-K62970326_-666_A375_6.0_h_10.0_um
Species: Homo sapiens
Database: Harmonizome dataset LINCS L1000 CMAP Signatures of Differentially Expressed Genes for Small Molecules
Set type: small molecule perturbation
Association: gene-small molecule associations by differential expression of gene following small molecule perturbation
Measurement: gene expression by L1000 assay

Increased expression (48):
1060P11.3, AARS1, AKR1B1, ARG2, ATF3, CAPG, CAST, CD24, CD74, CHIC2, COCH, EFEMP1, EFNA1, EIF2AK3, ELK3, EXT1, FBN2, FHL1, FHL2, IGL, IGLL1, IL32, JUN, JUND, KRT15,
MT1E, MYC, NUPR1, OS9, PDLIM5, PLK1, PMM2, RHOB, RNASE4, RPS5, SERPINB2, SFRP1, SLCO4A1, SOD2, ST6GAL1, STC1, TMEM158, TRIB3, TSPAN13, UAP1, XBP1, XIST, ZFP36

Decreased expression (34):
- ACOT7 (acyl-CoA thioesterase 7)
- ANPEP (alanyl aminopeptidase, membrane)
- BHLHE41 (basic helix-loop-helix family member e41)
- CCL8 (C-C motif chemokine ligand 8)
- CCNG1 (cyclin G1)
- CH25H (cholesterol 25-hydroxylase)
- CHL1 (cell adhesion molecule L1 like)
- CLIC5 (CLIC family member 5)
- COX7B (cytochrome c oxidase subunit 7B)
- CTSH (cathepsin H)
- DDIT4 (DNA damage inducible transcript 4)
- FGFR1 (fibroblast growth factor receptor 1)
- GREM1 (gremlin 1, DAN family BMP antagonist)
- IFI27 (interferon alpha inducible protein 27)
- IFI44 (interferon induced protein 44)
- IFI6 (interferon alpha inducible protein 6)
- IFIT1 (interferon induced protein with tetratricopeptide repeats 1)
- KDM5D (lysine demethylase 5D)
- KNG1 (kininogen 1)
- MARCKSL1 (MARCKS like 1)
- MME (membrane metalloendopeptidase)
- MX2 (MX dynamin like GTPase 2)
- PODXL (podocalyxin like)
- PXMP2 (peroxisomal membrane protein 2)
- RPL27A (ribosomal protein L27a)
- RPS11 (ribosomal protein S11)
- SCARB2 (scavenger receptor class B member 2)
- SORL1 (sortilin related receptor 1)
- SRGN (serglycin)
- TCN1 (transcobalamin 1)
- TFRC (transferrin receptor)
- THBS1 (thrombospondin 1)
- TPBG (trophoblast glycoprotein)
- TXLNA (taxilin alpha)
